Organism: Homo sapiens
Source: Harmonizome dataset CM4AI KOLF21J CRISPRi Gene Perturbation Atlas
Set type: gene perturbation
Association: gene-gene perturbation associations by differential expression of gene A following perturbation of gene B
Measurement: gene expression by RNA-seq

Increased expression (238):
ENPP5, HES7, OR2B6, GLYAT, HORMAD1, MYBPC3, AFM, OR10A2, GSTM5, AADACL4, CSTL1, PQBP1, PCDHB1, PCDHB6, TSHB, SELPLG, CARD16, MAP3K7CL, PAICS, SDR9C7, HEATR9, CYP2E1, BTC, FGL2, CD160,
LYVE1, HSD3B1, OR1L6, CPB2, S100A5, C1GALT1C1L, B3GNT6, TAS2R13, ADH7, PRDM16, MRC1, SPACA7, ITIH2, C9orf152, TDRD9, PRL, BATF, TUBB1, ADH1B, IMP4, SSTR3, ARSF, HAS1, NCKAP1L, B3GALT2,
PCDH8, PRR29, UPK3B, COXFA4L2, SEPTIN14, SPATS1, OTOS, MCHR2, AVPR1B, ST6GALNAC1, GPR33, PNLIPRP1, HTRA4, OR2T8, KRT86, CCDC9B, LORICRIN, CSNK2A2IP, ZC3H11C, STRIT1, LINC02268, OR52P1, NUDT4B, H1-8, MPIG6B,
RTL9, MINAR2, CCN6, SRGN, MLN, CCR8, ZNF257, SLC9A3, TRIM67, MAP1LC3C, DMP1, FOXD1, FOXD2, IZUMO1, RAET1G, ATP6V1B1, MS4A13, C7, SLC2A2, USP40, RDH8, BDKRB1, FOXC1, CSK, C15orf62,
CSAG2, GDF6, GPR84, ARMC12, SLFN11, KLF1, GPR12, RSPH10B2, KLHL6, PRSS2, BPIFB1, WFDC9, CALHM3, LAIR1, SERINC4, TAF7L, KCNA6, SLC13A2, CNTF, CIDEA, TBPL2, DES, C10orf120, APOF, NACA2,
SOSTDC1, FNDC9, KCNK9, AKIRIN1, GABRR3, ODF1, OTOP2, CTSF, MYLK2, OR13G1, NKX6-2, DEFB136, BHMT, SFTA2, TTC24, MB, MAGED4B, HTR1B, ITGB7, PCDHGA2, WNT7A, ALOXE3, DSC1, IL1A, UNCX,
SST, ASTL, BSPH1, LY96, CFI, NMUR1, DNAH8, IL33, IFITM10, NEUROD2, TMPRSS15, TMPRSS12, LRRC38, DMRTC1, ANKRD2, LAMP3, POPDC2, IRX5, IRX3, CHRNA10, SPAG8, BOLA2, OR6J1, CCDC87, CYP4B1,
SNAI1, R3HDML, TSSK1B, MNX1, CHRM4, ACKR1, ITLN1, ABCA10, TOPAZ1, EMCN, ZDHHC18, PIP4K2A, SHISAL1, CCDC158, FHIT, ORM2, SPOCK2, TNFSF13, ADIRF, HSPA2, AHCYL1, NAXE, LTN1, NUP88, TNFRSF10C,
TBCEL, SAMHD1, GALNT2, RWDD1, MSI2, MRPS28, H4C13, ZNF687, ZNF519, PKDCC, PEX11G, BBIP1, MED27, EXOC3, MICALL2, UBQLN4, TFRC, PUF60, RIOK1, KPNA4, FNDC10, TAF6, DYNC1LI2, NIPSNAP2, ACVR1B,
GRID2, CLTRN, ABHD2, ARHGAP35, SCN1B, RNF14, WTIP, PALLD, ATP8A2, AS3MT, USPL1, CITED2, CDV3

Decreased expression (130):
IRF2-DT, NPPC, MID1, ANKRD16, RPL39, STX10, PLP1, MISP, CHD2, IKZF4, GSTT2, RAMP3, PLA2G10, SLC25A45, TMEM221, LANCL3, TNS2, CBR1, CETN3, CPED1, LINC02560, IFT70B, PRRT1B, H2AC11, TEX46,
GGTA1, SELENOH, PCDHGA9, OTOF, PLN, SAMD15, CFAP43, SNCA, CXCL16, LDHAL6A, ACMSD, RPS15, REEP1, PXT1, POU3F4, ZNF367, PHC1, PWWP2A, RAP1B, COL11A2, SLC13A5, FAHD1, CSPG4, TSLP, SERINC5,
GPHA2, NT5C1B, PLGLB1, RASL11A, KLHDC1, PLEKHN1, MAB21L1, C17orf107, DRG2, COX16, ME2, PARVA, ARRB2, SDCCAG8, METTL5, LSM3, SF3B6, RNFT2, RNF187, H2AZ2, TMEM161B, LIPE, RTL8C, MED26, SLC26A8,
PMM2, CHD5, MUC4, PHC2, CACNB3, B3GALT4, RPS6, CYP27A1, CCDC146, ZNF318, ZKSCAN5, UPK3BL1, ZRSR2, SRA1, PDCD6, C16orf86, RAI2, MAPK6, MRPL50, IRF6, SAXO2, GSPT1, COPG1, MTFMT, TBCA,
ANKRD13D, CR1, BMP8B, CCL2, ZNF500, EPPK1, HSDL1, CSF2RA, NCBP1, G3BP2, NLRX1, HSP90AB1, ANKRD18B, COPRS, TOP2B, MEF2B, EXOC8, ATP13A2, PEX14, KLHL26, RPS27, TTYH3, SELENBP1, GATD1, SIRT7,
EPHA4, CPXM2, DGKK, CYB5R2, TUBB

Gene set: CCN2
